Organism: Mus musculus
Source: Enrichr library HDSigDB Mouse 2021
Set type: gene signatures collected for Huntington's disease research
Resource: https://www.hdinhd.org/

Genes (9):
Kank2, Prok2, Cplx3, Lamp5, Pip5k1b, Fscn3, Nmbr, Sv2c, Sparc

Gene list: Neuronal Community 3 Gene Signature PMID26060301
Study: PMID:26060301
